Gene list: TLX2
Species: Homo sapiens
Database: Harmonizome dataset CM4AI KOLF21J CRISPRi Gene Perturbation Atlas
Description: T-cell leukemia homeobox 2. This gene is a member of an orphan homeobox-containing transcription factor family. Studies of the mouse ortholog have shown that the encoded protein is crucial for the development of the enteric nervous system; in humans, loss-of-function may play a role in tumorigenesis of gastrointestinal stromal tumors. [provided by RefSeq, May 2010] (NCBI Entrez Gene Database, 3196)
Set type: gene perturbation
Association: gene-gene perturbation associations by differential expression of gene A following perturbation of gene B
Measurement: gene expression by RNA-seq

Increased expression (265):
ATP13A5, PPBP, HCRTR1, PGAM4, RASSF10, PEAR1, GJB3, OR2J3, KCNJ9, MBD3L3, PAX9, LYVE1, ASPDH, SPAM1, KLRK1, RS1, LOX, RNF17, NR3C2, NKAPL, LRRD1, CHADL, ASB15, MAP3K7CL, VTN,
SERPINA11, UCN2, RSPO3, CHRNB3, GAD2, SLC10A5, SLC10A6, EPHB3, ARSH, CLCF1, RNASE6, OR6B1, SPARC, C5orf46, VCX, JCHAIN, RD3, ADAD2, MYOM2, BRINP2, THRSP, NOTUM, DLL4, GMNC, C1GALT1C1L,
HEPHL1, LRRC63, STOML1, NLRP9, OAS1, SCPPPQ1, CCDC198, ENTREP1, DNAI7, PLAAT4, TOMT, TMEM275, SQOR, SPATS1, GIPC3, GBP4, GBP3, SPDYE9, GSTT4, CFAP107, SPMAP2L, IRF2-DT, CIMAP1C, CIMAP1D, CTXND1,
CENPVL2, H3C3, LY6L, GSG1L2, GLYATL1B, MUCL3, C3AR1, HBG2, IAPP, TLR3, IL6, NPIPB9, IDO2, CBLN3, PSAPL1, OR8D4, HPR, ZSWIM4, DSG1, CCR4, BEST3, RNF183, SPRR2F, FMO1, TBC1D3L,
PAPOLB, ASB5, C10orf53, DOK2, ARMCX5-GPRASP2, FAM228A, DYNLRB2, OR7D2, IDH3A, LTB4R, SYNE3, TEKT2, SIDT1, IL1A, ISL1, P2RY13, LRRC32, EPYC, SLC25A52, DYTN, SLC22A24, FZD1, CALML5, CD177, HSF4,
OMP, ONECUT3, OR9Q1, OR2T12, NUPR1, VAX2, ERICH3, CAMK2A, RARB, CT55, OR56A1, QNG1, LRTM2, AQP4, SLC11A1, ABCG8, PCDHGB1, NPPA, FAM209A, TRIM55, CLEC4D, KCNK7, C16orf78, AKR1B10, FBXO47,
C20orf144, DMRTC1, PLA2G2C, PLA2G2A, PCDHAC2, AGBL4, MILR1, TMPRSS12, MGP, TGM4, FAM151A, ZPLD1, SSX1, LRRN4, PLA2G5, TTC24, MMP12, STRC, GSDMA, EDN2, ADGRL2, SYTL4, CFAP126, LYPD5, PRSS33,
ACKR1, DBX2, B4GALNT1, TMIGD3, CTXN2, ORM1, AMER3, CGA, ROS1, CAPSL, GPBAR1, HHIPL2, POTEE, ROM1, ITPRIPL2, FKBP4, SMU1, IRAG1, ADH4, HMG20A, TIGD4, SERPINB9, CEP57, TMEM170A, SCRG1,
TRPM4, RAB4A, CENPA, SFXN4, UBR5, GET4, PSMD3, SAP130, ZNF680, MYNN, ZNF606, TECPR2, RFX7, KLKB1, MRPS21, FANCG, SULF2, USP47, PRKCSH, CSTF1, BBS12, FAM117A, SLC30A7, SNX25, DZIP3,
KLC1, KIF18A, RAC2, MPZ, RHBG, SIGIRR, STC1, TFB1M, IARS1, PLCB3, RAP1B, CLEC2L, CLDND1, PKMYT1, DYNC1I1, LOC728743, FUBP1, ELF2, CCDC88C, TMED10, RAB35, PPM1B, UHMK1, ATP6V1D, NOP16,
PGAP2, CYREN, CASZ1, HMGXB4, EHD1, PRLR, ATAD1, MMP19, ZNF654, HK1, PRPSAP2, ZNF626, MITF, IRAK1, NET1

Decreased expression (119):
PPP1R16A TAS2R19 DENND6B GDA AANAT WDR25 MED12L PSORS1C1 PLGLB1 ABCA10 KPNA7 P2RX7 COL15A1 NUDT18 TIMM13 CATSPER3 LDHAL6A ACTA1 LGALS7B LIPH PLIN4 HID1 NME5 CORT MFAP5
LRRC36 UTS2R SPATA31G1 CFAP61 KLHL1 CLEC4A OLFML1 AQP3 GPRC6A SLC6A13 PCDHGB7 GALNTL6 KLHL6 HAUS8 GSG1L SHISAL2A UBE2QL1 CFAP221 TRIM45 MTCL3 BMERB1 SNTG1 BEGAIN DNAJC12 MTERF2
LRRN3 ABCB1 RUFY3 CAPN15 MBTD1 ZPR1 IGSF21 WDPCP KLK13 NOL7 BCAT1 MAP6D1 RPS24 DUSP18 PIP5K1B PWP2 RPLP0 MACROH2A1 RPL19 NFATC3 KDF1 SEC22B GMEB2 TEX264 VAMP3
DHPS SLC9A5 CDC42SE1 PIGC MARCHF6 CHD5 ADRA2B RPH3A BTN1A1 RPS5 NUDT1 THEMIS2 ITIH4 FSCN3 GALNT14 SAPCD1 DOCK6 ITPRIPL1 B3GALT1 ABCA1 MROH1 ROBO1 OBSCN FRS2 MAD2L2
SNRNP200 CRYGD EPHX1 IMMP2L ZKSCAN2 SMG9 DSTYK CCDC88B MRPL1 BTAF1 ARID1B UBE2O UPF1 B4GALT4 CELA2B EMC6 MYCBP TSHZ2 ZNF287
